Gene list: S0-EE-YRH3_0.01uM
Species: Homo sapiens
Database: Harmonizome dataset NIBR DRUG-seq U2OS MoA Box Gene Expression Profiles
Description: Dose=0.01uM, [3-[[4-(aminomethyl)-1-(5,6-dimethyl-7H-pyrrolo[2,3-d]pyrimidin-4-yl)piperidine-4-carbonyl]amino]phenyl] N,N-dimethylcarbamate, LIMK2 gene inhibitor;LIMK1 gene inhibitor targeting LIMK1, LIMK2 (Novartis, 127047919)
Link: https://pubchem.ncbi.nlm.nih.gov/compound/127047919
Set type: drug perturbation
Association: gene-drug perturbation associations by differential expression of gene following drug perturbation
Measurement: gene expression by RNA-seq

Increased expression (31):
RPS14, FAU, RPL37A, RPS29, NDUFA11, RPS27, RPS16, ROMO1, ATP5F1E, RPL18A, UBC, RPL38, NDUFA9, NDUFB10, S100A2, SPRR2D, RPLP2, C19orf33, LGALS1, MRPL52, RPLP1, COX8A, RPS5, RPL18, ATOX1,
MLF2, RPL35A, ATP5MF, HSP90AB1, UQCR11, BUD31

Decreased expression (35):
CCNI ACO2 DHRS2 ADI1 ARF6 MOSPD3 NFKBIA MCM3 PPME1 POTEF PKM ESPL1 SRSF2 SFSWAP GNAS ARPC5 JPH3 PPP4R1 HAUS8 ERH PNO1 RBPJ ERLIN1 USP22 LTAP1
PMEPA1 KTN1 TLN1 SRSF1 SELENOS EIF1 ADAR MAGED1 GPAT4 ARMC10
